# Ciprofibrate

Organism: Homo sapiens
Source: Enrichr library LINCS L1000 Chem Pert Consensus Sigs
Set type: genes differentially expressed after treatment with a drug or compound
Resource: https://maayanlab.cloud/sigcom-lincs/#/Download

Up-regulated or higher (248):
RPS4Y1, PGAM1, UGT2A3, BMP2, ZNF573, MATN2, CRYBG1, VCL, ITGA3, TUBA1A, APLP2, WNT5A, DPYSL3, MSMB, FKBP1B, PPL, DDX21, GPM6B, RUFY3, YWHAB, PFKP, LIMA1, CXCL1, RBM34, KHDRBS3,
SEMA3C, DCPH1, ESR1, RAD23B, DBI, COL6A1, MREG, TUBB3, KRAS, NBL1, TIAM1, TXNDC9, SFTPB, RFC5, BTG2, CDKN1B, CA10, SPINK1, PUF60, TMEM158, UST, RAB11A, NOVA1, SHOX2, TUBB2B,
IMPA2, HSD11B1, MMP1, SNX10, UTP3, ZFPM2, PEA15, CPM, CNR1, SALL2, TNFAIP8, CITED2, LRRC17, TPI1, RTN3, GLDC, COPS7A, APBA2, PIGG, TENM1, ZNF654, FOXG1, HMG20B, GAL, FABP7,
CD81, ZNF239, ERLIN2, GSTT1, PLEKHF2, FEM1B, TMEM45A, TSPAN12, ZBTB18, TUBB2A, SLC6A8, FZD5, NUCKS1, OLFM1, SLC39A6, LAMB3, KIAA0930, PBX1, PDZK1IP1, SEMA5A, NANOG, HOXB7, HNRNPM, IKZF1, MAP4K4,
NAA15, LIN28A, UBQLN2, SLC7A8, PHC1, GNG11, PAEP, IDO1, TLN1, MYCL, IL33, SPARC, NPTX1, RRS1, F2R, NDN, RADX, MRPS16, PVALB, CD1E, CXADR, CD1B, FOXF1, BCHE, CCDC86,
SRI, PLBD1, OLFM4, MYBL1, IARS2, CXCL5, RNF128, RAC1, IGF1R, TUBB4B, FERMT1, TOX3, CLGN, CRH, IL1RN, RAB11FIP1, HPGD, UBE2G2, CSRP2, CSPG5, ZIC3, PTPRZ1, MIPEP, VWF, MARCKS,
BHLHE41, NACC2, CYP4B1, SHROOM2, DCT, ATP6AP2, EIF5B, SLC4A4, NLGN1, NR2F1, FZD10, ALDH3B2, ALDH1A2, TNFAIP6, PCDH17, PNMA1, CXCL6, POLR2E, PTGFR, PMEL, EPB41L3, IL20RA, TIMP4, MDFIC, GSPT2,
MCM5, SLC17A7, KCND2, CPS1, NPTN, RNF139, LRIG1, GPM6A, MMP10, KCNJ16, CCL20, PCSK5, ADO, RBPMS, EPN2, ADAM9, SPRR3, TMEM255A, MAOA, GATM, CPE, AKAP7, LY6H, CX3CR1, NCAM1,
STUB1, GNAL, GSDME, PPP2R5E, FUS, ENO2, EPS8, CHL1, SETBP1, EGLN3, BTBD3, TRHDE, RNASE6, EDNRB, TFPI2, SALL1, CHD8, NLGN4X, CD209, SCGB2A2, AR, SPON2, NEFH, ZNF623, DHRS2,
DEFB1, PLK2, NBPF10, FGL2, AHNAK2, CSTF2T, PTN, ACKR3, GM2A, HS3ST1, FBXO11, TMEM100, TNFRSF21, UPK1A, QPCT, SMC1A, TRIM9, DUOX2, BCL6, PKM, DENR, PCNA, CX3CL1

Down-regulated or lower (247):
ABCA2, ACAA2, ACTA1, ACTA2, ACTC1, ACYP2, AFF1, AGTR1, AK1, AKAP9, AKR1C2, AKR1C3, ALAD, ALCAM, ALDH1A1, ALDH1A3, ALDH3A1, AMDHD2, ANKRD2, AOPEP, APOBEC2, APOD, ARPP19, ASNS, ASS1,
ATP2A1, AZU1, BCL3, BIN1, CAPN2, CAPN3, CASP10, CCNB1IP1, CCNB2, CD79B, CD8A, CD96, CDKN1C, CHRNA3, CHST15, CKM, CLDND1, CLIC3, CLIC5, COG7, COL2A1, COL4A2, COL9A3, COMP, COQ8A,
COX7A2L, CP, CRISP3, CSRP1, CSRP3, CTSG, CXCL12, CYBA, CYBRD1, CYP17A1, CYP1B1, DCN, DDIT3, DDIT4, DES, DHCR7, DKK1, DLD, DLK1, DLX2, DMBT1, DNAJB9, DPYD, DUSP10, DYSF,
EDEM1, EGF, EIF5, ELANE, ELP1, ENG, ENO3, EPB41L4B, EPCAM, EPHB2, EPHB4, ERP44, EVI2A, FAM171A1, FKBP11, GATA6, GDE1, GMFG, GRN, GSTZ1, GZMA, GZMK, HERC1, HERC2, HPCAL1,
HSD17B11, HSPB7, ICAM2, IDH2, IFI27, IFI30, IFITM1, IFITM2, IFRD1, IL32, ISG20, JMJD6, JUNB, KCNJ8, KIF1B, KIF1C, KLHL24, KLHL41, KRT14, KRT16, KRT81, LAMP5, LAMTOR5, LCN2, LDB3,
LDOC1, LGALS1, LMCD1, LPIN1, LTF, MALL, MAP7, MB, MFAP2, MPO, MT1E, MT1F, MT1G, MT1H, MT1HL1, MT1X, MT2A, MUC5B, MXRA7, MYBPC1, MYH2, MYH6, MYL1, MYL2, MYL3,
MYL6B, MYO5C, MYOT, MYOZ1, MYOZ2, NBAS, NEK7, NFATC3, NNMT, NPY, NR3C1, NUSAP1, OAT, OPTN, PDE4DIP, PEG3, PENK, PGD, PHYH, PIK3C2A, PLK1, PLSCR3, PNKP, POLR1D, POLR2I,
POSTN, PPP1R16B, PPP1R1A, PRB3, PRDX3, PRF1, PRMT1, PRR4, PRSS8, PTP4A1, PTPN3, QPRT, RAB8A, RABGAP1, RAC2, RCN2, RDX, RETN, RFX5, RGS3, RRAGD, RRAS2, RXRA, S100A14, S100P,
SDC1, SEMA3B, SERPINA5, SERPINB2, SH3YL1, SIGIRR, SIK1, SIM2, SLC12A2, SLC31A2, SLC35D1, SLC5A6, SLC7A11, SLN, SMAD6, SMPX, SNX11, SPOCK2, SRGN, SSBP2, STAR, STATH, STK10, STK38L, STOM,
TARP, TCAP, TEAD1, THBS1, TIMM9, TNNC1, TNNC2, TNNI1, TNNI2, TNNT1, TNNT3, TOR1A, TPD52L1, TPM3, TPM4, TTN, UQCRC2, USP13, VGLL4, WDTC1, ZNF106, ZNF586
